# PRKCI knockdown 96h HEPG2

Organism: Homo sapiens
Source: Enrichr library L1000 Kinase and GPCR Perturbations
Set type: genes differentially expressed after knockdown, knockout, mutation or overexpression of the named gene
Resource: https://clue.io/

Up-regulated or higher (300):
TULP3, KIAA1614, ZNF132, FEM1B, ZKSCAN5, MIP, ANKMY1, INHA, VPS50, RARS2, AKAP8, TPSD1, NFKB2, KLF17P1, ZNF675, IGH, ARHGDIG, HTR7, KIF25, CEP83, TNIP2, PMCHL1, ADM2, KCNA10, CDK17,
SS18, EPCIP, CEP135, USP46, FLT4, ZNF695, SLC19A4P, GSTCD, STX6, COPS2, PKD2L2, CSPP1, ELK4, KRT8, DCC, NACA2, PWP2, THAP3, NR4A1, ZNF221, TNP2, PRPH2, SPIDR, NOL10, ZNF75D,
MFN1, CPLANE2, PRIM2, SLC4A5, MAPK4, MYO10, LCOR, USP22, CFAP44, PRKCI, IFNW1, CEP164, KPLCE, MYO9A, SNRNP70, GPD2, GPR45, TERT, ARL15, CSRNP2, H2AP, SNAPC4, CELF1, PDE6B, RPS3A,
CYSLTR1, MED31, PDX1, FOXD3, LLPH, HCG9, SIN3B, TNKS, ATF6B, SUPT20H, HRH2, ARMC9, ZNF609, REEP2, CCKAR, CRHR1, NFYA, IP6K2, TSC1, FGF22, KIAA0319, H2AC15, MAU2, SAA3P, PIAS2,
CCNJL, C2CD3, SYT12, AVPR1A, ATP6V1C1, GCK, H2BC15, S1PR5, GART, ARMCX4, ZNF639, DRD3, N4BP3, HERC4, STX2, ADCY2, SLC9A3, IL18BP, PVT1, ZNF614, NDUFAF7, RPL9, TRBC2, EPB41L5, SOS2,
ANP32CP, PRKD1, CYP2U1, SUGP1, MBL1P, GAD2, MTMR1, WBP4, MTMR3, PPP6R2, BAIAP3, RMND5B, ZNF79, ABCA11P, SCAND2P, RNF122, H1-6, NR5A1, SPIN2A, PTPN6, PPP4R4, PRKCG, GDAP2, FOXL1, ZSCAN2,
PTGDR2, BRWD1, MKRN3, H3-4, AKAP5, REL, NF1, SURF2, TRHR, TBX5, EEF1G, PDCD1, STRN, CLOCK, IRGQ, DRICH1, SIKE1, RGL2, TRPC2, GUCY2F, LOC646934, OR2B6, NDUFAF5, DEPDC5, BAZ1B,
ZER1, PRO2964, KIF25-AS1, GCNT4, KXD1, RFX1, DIAPH2-AS1, ODAD2, SOCS1, ZNF549, CDH3, APC, CACNA1G, ICE1, BCL2, MGAT5, OR2F1, RBM12B-AS1, CDK3, LZTS1, HBP1, ZNF81, PKNOX1, RFXAP, NAG18,
APC2, MTNR1B, ZNF480, ARHGEF4, BTBD7, NR2E3, AIPL1, PRPF31, CCNT2, RORB, PRDM16, SMNDC1, TBX6, FAM204A, C3orf36, RAD52, ATXN8OS, HCN4, DOHH, PCGF3, OR1F2P, DCLK2, KIF17, MRPS18C, NPR2,
TREML2, PRO2012, IL23A, UBXN7, FBXW10B, UBR2, GDF15, CACNA1C, ZNF154, TRAF2, RNF19A, TULP1, FLJ13224, TAS2R8, DGCR8, MED25, TAF4B, NFATC4, TUBB7P, GRIP1, TRIM33, ALX3, EXOSC1, TBC1D22B, MUS81,
URB1, CHRNB4, ZNF770, MPIG6B, GUCY1A2, TMPRSS5, ZNF444, POLR1F, ZNF839, CCS, FGFR2, HOXD12, UBXN1, FLJ11292, LAGE3, CDYL, PCDHA10, SNX16, GJA3, SRPK2, LOC100130331, H2BC13, YTHDC2, PBRM1, PRDM5,
ZNF550, ITSN1, ARK2N, DHRS12, ZNF324, TRMT44, IL25, QRICH1, CALCR, ZBTB35, CFAP46, ST20, XIAP, HOXA2, PLAAT2, SOX2, GPR75, PRY, LOC100130741, SIK2, TACR1, NMBR, TBXA2R, SQSTM1, KIF26B

Down-regulated or lower (300):
ARCN1, VPS53, LRRC61, TTC4, GOSR1, LILRA5, INCENP, DRG2, AAK1, TPRA1, LUC7L2, ZFR2, TMCO1, BABAM2, PRKN, DCAKD, HNF1A, AOC4P, HTR6, KRT83, ARR3, SLC35F6, OGG1, FUT6, ALG3,
APAF1, PSMA3, TUB, LOXL2, CLCNKB, SCN5A, KCNJ10, SSR1, EIF1B, SMYD5, SLIT3, BAIAP2L2, PCBP3, PIGH, ENO1, ROR1, HNRNPA3P1, SLC66A1, ZBTB32, MTIF2, PI4KA, TEX261, C14orf93, CGRRF1, CREBBP,
NOL12, LRRC75B, C1orf50, ENTPD2, THTPA, LTB4R, SLC5A7, PTGES3, COL11A2, OR7A17, TIMCC, BMP8A, JRK, ASIC4, SEMA6B, ADAM20, PRKAB1, IFT25, FOXC2, ABI2, PRMT2IP, C16orf95, GMDS, GSTT4, LONRF3,
SARDH, SPPL2B, RPLP1, EMC9, PCBD1, PPY2P, CMC2, TRIM10, NUDT7, ATP6V0A2, GTF2A2, CAPN10, RPN1, CYREN, SEMA4F, FBXO5, NCKIPSD, RRBP1, DUSP3, CENPB, TRA2B, BFSP1, XPA, RXYLT1, TBC1D29P,
CDT1, DUS2, CNOT9, UNC93A, KANK1, PES1, COX10, GFRA2, PDE6G, NAA50, ACP1, PCIF1, KIR2DL1, OCLM, ALDOA, CDCA8, FAM66D, BHLHE40, SFI1, NUP205, MAPK1IP1L, STAMBPL1, SLC35C1, NUP214, UBE2NL,
P2RX2, FKBP15, MANBA, HNRNPU, PSME1, CDKN2A-AS1, WWOX, SLC2A11, POLDIP3, CABIN1, PTH1R, RNF114, CACNA1F, NF2, LRP5L, CTNNBL1, TCP10L, BET1L, LOC157627, AMBN, TTC31, PPARA, AKIRIN2-AS1, MPL, NECTIN1,
RAB1A, CHRND, SDHD, DNPEP, ATG3, TMEM94, CLCN5, PXN, ASIC2, DELE1, SIGLEC5, LOC57399, TMX4, AOAH, HFE, SLC35H1, KIDINS220, SF3A1, UBOX5, SHH, CYP20A1, FEV, CLDN9, GGA3, RRP8,
HIRIP3, IFNA4, GAL3ST1, ATG10, NIPSNAP1, MKRN7P, MRPS18B, RAD54L2, KEL, EFCAB11, NAGLU, RPS27, PTPRS, SCP2, SZT2, CLPB, SERP1, SLC1A6, ACKR5, PKMYT1, IFT122, SCIN, TRPC4AP, ANAPC13, TMEM214,
RHD, TMC7, EPHA1, JAK3, ST8SIA2, TUBA8, SNX29, CHAF1B, KAT8, CENPO, TREX1, TCP10L3, CYP4F12, TAB1, E2F1, DDX51, ZNF282, PIGO, ZNF74, HNRNPUL2, AGMAT, TM9SF1, MYH7B, ERP44, SCAND1,
ATAD5, TUBGCP4, UQCC1, DCAF4, BSN, TMX1, PLD2, SGF29, DRC4, TOP3A, ANK1, SAR1A, KLHL22, GBF1, HERC2P3, GRK2, SLC35A5, DCTN5, CACNG4, DCAF11, PCBP1, SEC14L4, ARHGAP24, TRIM46, NGDN,
FAM182B, OR12D2, INPP5B, ENG, VDAC3, HADHA, ARSB, F2RL3, HEXA, SRSF7, RPS15A, PDIA5, LIMD1, IL17RC, OSM, HTR1D, CA1, MT4, LRRC37BP1, SRSF3, P2RY1, TGOLN2, S100A3, LCP2, SSBP1,
FGF17, PPIL2, KRTAP2-4, YLPM1, RTEL1, KDELR2, MTSS2, MED8, POU6F1, RUNX2, ZAP70, ASAH1, ASMTL-AS1, SDF2L1, RRP1B, RTL10, UQCRC2, BLMH, SHMT1, FOXA2, PTPN21, NR1I2, CBLB, APEX1, GEMIN4
